Organism: Homo sapiens
Source: Enrichr library FANTOM6 lncRNA KD DEGs
Set type: genes differentially expressed after knockdown, knockout, mutation or overexpression of the named gene
Resource: https://fantom.gsc.riken.jp/6/

Up-regulated or higher (12):
- AJAP1 (adherens junctions associated protein 1)
- APCDD1L-DT (APCDD1L divergent transcript)
- FAM167A (family with sequence similarity 167 member A)
- FOXN3-AS1 (FOXN3 antisense RNA 1)
- GCA (grancalcin)
- MELTF (melanotransferrin)
- NEDD4L (NEDD4 like E3 ubiquitin protein ligase)
- PSCA (prostate stem cell antigen)
- SLC7A11 (solute carrier family 7 member 11)
- TM4SF1 (transmembrane 4 L six family member 1)
- ZC2HC1C (zinc finger C2HC-type containing 1C)
- ZNF528-AS1 (ZNF528 antisense RNA 1)

Down-regulated or lower (18):
- ADAM19 (ADAM metallopeptidase domain 19)
- ATRX (ATRX chromatin remodeler)
- BCL9 (BCL9 transcription coactivator)
- BDH2 (3-hydroxybutyrate dehydrogenase 2)
- CFDP1 (chromatin remodeling protein CFDP1)
- DCTN6 (dynactin subunit 6)
- GALNT2 (polypeptide N-acetylgalactosaminyltransferase 2)
- GOLGA2 (golgin A2)
- HUWE1 (HECT, UBA and WWE domain containing E3 ubiquitin protein ligase 1)
- LCLAT1 (lysocardiolipin acyltransferase 1)
- MELK (maternal embryonic leucine zipper kinase)
- RABL2B (RAB, member of RAS oncogene family like 2B)
- RGS2 (regulator of G protein signaling 2)
- SDHA (succinate dehydrogenase complex flavoprotein subunit A)
- SLC25A26 (solute carrier family 25 member 26)
- TMEM116 (transmembrane protein 116)
- UGGT1 (UDP-glucose glycoprotein glucosyltransferase 1)
- UQCRC2 (ubiquinol-cytochrome c reductase core protein 2)

Gene list: RP11-527D7.1-ASO_G0225554_AD_06-DEGs
